Organism: Homo sapiens
Source: Harmonizome dataset LINCS L1000 CMAP CRISPR Knockout Consensus Signatures
Set type: gene perturbation
Association: gene-gene associations by differential expression of gene A following perturbation of gene B
Measurement: gene expression by L1000 assay

Increased expression (250):
XIC BLTP2 IKBKE PCK1 LSM5 TFF1 PXDN SMC1A CRISP3 BBOX1 TSEN2 MMP9 SCGB2A2 SLC6A14 FOLR1 ITM2A PDZK1IP1 SSPN ZNF91 RANBP9 NPIPB3 E2F2 HOPX RPIA SLC25A37
TMEM230 ZNF83 CRYAB TACC1 CLC VNN1 DDX21 PDZD2 PLAT RAI14 DNAJA3 VPS13A TMEM14B PCNA ITGA6 IARS1 PRG2 LGALS3 PEG3 CHAC1 KRT15 MS4A3 BEX3 XK SLC35F2
MYBL1 ZNF573 ABLIM1 TNFAIP6 HEATR1 ARHGEF6 ZNF160 PITX1 MYO6 SPINK2 CLDN7 DKK1 ATP9A MSLN TRMT2B CNN3 PUDP IVNS1ABP LCN2 UBA1 LGALS13 DDX3X GNAS DMAC2L PDZK1
NPR3 DLG1 RARRES1 ALDOB MAOB BIRC2 OXTR ELF5 MPO MPHOSPH8 LOX TACSTD2 GALNT12 RNF24 SLC4A4 MAGT1 CITED2 SRPX2 ATRX YWHAB TARBP1 CCNA2 PLAAT3 SKAP2 C6orf62
PODXL RPS17 RFTN1 MGAM TFAP2C RASSF2 LMO2 CD55 SLC7A5 BEX4 GALC GTF2H3 SCAF4 MRPS33 ADAT1 BICD1 DMBT1 LIPC SNRPD1 GUSBP3 FMO1 LOXL2 HACD3 RAB11FIP1 ELANE
CYP3A5 FABP4 IFITM3 CNTN1 PPBP LCP1 PROM1 ACE2 MKNK2 SLC1A1 ARHGAP29 PTPN13 COBL NUBPL CHI3L1 ZNF611 CUBN KDSR FABP1 TSC22D2 DHRS2 CCDC198 CLDND1 C9orf40 ALDH5A1
RFWD3 MCL1 ATP1A1 MAVS ITGA4 CA2 ZFYVE21 DDX10 AREG DDX5 SLC25A6 TAL1 UBB EDN3 PADI2 KLK10 NPY1R IFRD2 SLC35G2 RASGRP1 DKK3 RETREG1 SMURF2 EDEM3 EIF1AX
ALG13 MAB21L2 DHRS11 PMEPA1 CRABP1 PGK1 SSBP1 KIF23 NELL1 THBS1 MAGOH EIF2S3 LSM4 EPHA2 NPTX2 SCGB1D2 ADM SLC75A1 SOD2 PNMA2 PTN ST6GALNAC5 B4GALT5 RBM3 RPS26
CEACAM8 DEFA4 RPN2 KRT7 KLF3-AS1 IRS2 HSP90AB1 ALDH8A1 KCTD5 ESM1 BAZ1A UBE2H GREM1 ST3GAL1 GTF2H2B STC2 FZD7 ALG8 MMRN1 LARS1 OGT DRAM1 ANXA3 PFKFB3 ARHGDIB
FABP7 ATP8B1 TPGS2 BCAT1 TNFRSF12A F2R LDOC1 CSNK2A1 LRRC37A3 TCIM RNF216 TBX2 SNRPB NOP56 IFRD1 SPRED2 PNPLA4 XPOT CXADR DHTKD1 USP9X RBPMS ADGRG6 DNMT3B ADISSP

Decreased expression (249):
RPS4Y1, KDM5D, TXNDC9, DIPK1A, EIF1AY, TYMP, AKR1C3, UGDH, AKR1C2, AKR1C1, CTSH, GPX2, APOD, ELN, SELENOP, CADM1, GSTA4, FBLN1, HPGD, SERPINF1, COL4A5, EPHX1, CCN3, MAOA, ZNF589,
CCL19, COQ8A, SEMA3C, PRAME, COL16A1, PLN, PLTP, NUSAP1, TNNT1, ZNF423, BLNK, CHKB, HSD17B4, GOLM1, IRF7, RTN2, XCL1, KRT6A, CCNB1, LUM, SUCLA2, PLCB1, ACTC1, HNMT, AEBP1,
TPD52, ALDH3A1, NR2F1, CTSZ, ALDH3A2, DDX3Y, PDE4A, RHOB, HEY1, SCO2, DES, PCP4, MS4A6A, IGFBP4, COL9A2, AKAP8L, LGALS3BP, F13A1, MYL6B, CXCL13, AZF1, CFB, ADGRL3, MYRF, RAB20,
EHBP1L1, TMEM14A, NCAM1, FTH1, FAM3C, COL6A1, BAD, COL4A6, EFHC1, LEF1, CFH, SNX7, BIN1, IGFBP6, RIMS3, CDC42EP3, HSPG2, JAG1, GPR183, MAP2K6, TBC1D8, ZMIZ1, CCL13, IL1R1, SPATS2L,
TNFAIP8, SRPX, HOXB2, SETBP1, BCHE, GZMB, MFHAS1, TCF4, CUX2, ASCL1, S100A4, AP2A2, USP48, CCL18, SEMA4C, PTP4A3, CES1, S100A2, TMEM176B, PDLIM7, QPCT, GPNMB, H1-0, NAMPT, CCL4,
ZFP36L2, NDRG1, ANKRD10, SH3TC1, TPSAB1, MOXD1, GPM6B, ST6GAL1, STARD7, HAT1, RPS6KC1, HOXB6, FGG, TTN, ZBTB18, AKR1B10, SERPINI1, ALDH1A1, ID1, TGFBI, ADAMTS1, SUPV3L1, MICALL1, DHRS7, MAF,
ADH5, TGM2, NRCAM, RNH1, FKBP1B, COL6A2, RAPSN, RNASE6, CD9, SAMM50, CD2, HSPA2, FGB, MCOLN1, SHTN1, CDKN2A, MMP2, ANK2, ISG20, ZFYVE16, MFAP2, FST, PTMS, DPYSL2, LIPT1,
FUCA1, ASPN, PCOLCE, CFD, HLA-DPA1, PGGHG, JCHAIN, PDCD10, CLEC7A, RTN3, SLCO2B1, FGA, DYNC1I2, TMEM176A, IL13RA2, CST3, SERINC5, HSPB6, NOTCH3, PLA2G2A, PLPP1, PFKL, PLS3, TIMM9, GTPBP8,
POPDC3, EMP3, WSB2, TACC2, MX1, MAIP1, RCAN2, AGFG1, PYGL, ISG15, IRF9, COX5B, HERPUD1, TMEM131, IL27RA, TWIST1, CCL2, CTSK, CHN2, UCP2, ZMYM2, USP9Y, VWA1, ZCCHC24, NAT1,
PON3, GNAL, CALB1, AP3S1, HGD, GRIA2, LTBP2, CD8A, VPS45, ALDH2, MAD1L1, NSL1, GRK5, LMNA, CH25H, PCBP4, CCL20, MGAT2, SCD5, RTN1, AGRN, PTGIS, RERE, KIAA0930

Gene list: GIMAP1
GTPase, IMAP family member 1. This gene encodes a protein belonging to the GTP-binding superfamily and to the immuno-associated nucleotide (IAN) subfamily of nucleotide-binding proteins. In humans, the IAN subfamily genes are located in a cluster at 7q36.1. This gene is thought to be involved in the differentiation of T helper (Th) cells of the Th1 lineage, and the related mouse gene has been shown to be critical for the development of mature B and T lymphocytes. Read-through transcription exists between this gene and the downstream GIMAP5 (GTPase, IMAP family member 5) gene. [provided by RefSeq, Dec 2010] (NCBI Entrez Gene Database, 170575)
Link: https://ncbi.nlm.nih.gov/gene/170575
